# GSE239844 7 V 0 CRIZOTINIB HUMAN

Organism: Homo sapiens
Source: Enrichr library RummaGEO DrugPerturbations 2025
Set type: genes differentially expressed after treatment with a drug or compound
Resource: https://rummageo.com/

Up-regulated or higher (829):
ABCA3, ABCD3, ABHD8, ABLIM2, ABRAXAS2, ABT1, ABTB1, ACACA, ACADSB, ACBD3, ACBD4, ACOX3, ADAMTS12, ADAMTSL3, ADCY6, ADD1, ADNP, AFTPH, AGBL5, AGGF1, AGO2, AHCYL1, AIMP1, AK8, AKR7A2,
AKTIP, ALCAM, AMOT, AMPD2, ANAPC4, ANGEL2, ANKRD10, ANKRD27, ANKRD36B, ANKRD46, ANKRD50, ANKRD6, ANXA1, ANXA2R, AP2B1, AP3B2, APOBR, APOL1, APOL3, ARFGAP2, ARFGEF3, ARHGAP12, ARHGAP30, ARHGAP35, ARHGEF19,
ARL17B, ARL5B, ARMC2, ARRDC5, ATF6B, ATF7IP2, ATP1A4, ATP5PB, ATP6V1C1, ATP8B1, ATXN7L2, BAIAP2, BASP1, BBS2, BCAM, BCAS2, BCAT1, BCL2L1, BDH1, BDNF, BKGD, BLTP3A, BLZF1, BOD1L1, BORCS8-MEF2B,
BPIFB1, BRD9, BROX, BTN3A1, BTN3A2, BTN3A3, C1orf167, C22orf39, C2CD2, C3orf18, C4orf17, C6orf132, C8orf33, C8orf48, CABIN1, CALHM1, CAMK2D, CAPZA1, CARD16, CASC3, CASKIN2, CASZ1, CBX2, CCDC102A, CCDC106,
CCDC127, CCDC154, CCDC174, CCDC43, CCDC47, CCDC66, CDH23, CDH5, CDK15, CDKL2, CELF2, CELSR2, CEP15, CEP20, CEP70, CEP72, CEPT1, CERK, CERS4, CFAP119, CFAP298-TCP10L, CFAP43, CFAP57, CFDP1, CHCHD6,
CHMP1B, CILK1, CLCN6, CLINT1, CLPX, CLSTN1, CLYBL, CMTR1, CNKSR3, CNOT1, COA3, COASY, COG4, COG8, COL11A2, COL18A1, COL25A1, COL26A1, COQ9, CORO7-PAM16, CPEB2, CPEB3, CPNE1, CPQ, CPSF7,
CPT1A, CPVL, CREBBP, CRISPLD1, CRYZL1, CSDE1, CSNK1A1, CSRNP1, CTBP2, CTDSP2, CTDSPL, CTTNBP2NL, CUL7, CWC25, CYB5R5, CYP11A1, DAG1, DALRD3, DBT, DCAF16, DCAF6, DCTN4, DDB1, DDX17, DDX27,
DDX41, DDX52, DDX60, DDX60L, DEDD, DENND2C, DEPDC7, DGAT1, DHDDS, DHRS1, DHRS11, DHTKD1, DHX38, DHX58, DIP2C, DIS3L, DLC1, DNAAF8, DNAH1, DNAJA2, DNMT3B, DNMT3L, DOCK1, DOK7, DRAM2,
DUS2, DUSP10, DVL3, DYSF, ECHDC3, EDN1, EFHD1, EIF2AK2, EIF4A2, EIF4E3, ELAVL2, ELF2, EMILIN2, ENDOV, ENPP4, EPB41L3, EPHA7, EPHX2, ERC2, ERGIC1, ERO1B, EXOC3, EZH1, FADS2, FAM110B,
FAM110D, FAM111A, FAM114A2, FAM131C, FAM193B, FAM50B, FAM8A1, FARP1, FBF1, FBLN2, FBXL16, FBXL2, FBXO2, FBXO44, FBXO8, FBXW9, FCHO2, FGFR3, FGFR4, FHL2, FIG4, FILIP1, FLT1, FN3K, FNBP1,
FOXC1, FOXD3, FOXJ1, FOXL2, FREM2, FYTTD1, FZD2, FZD6, FZD9, GALNT15, GANAB, GAREM2, GATA2, GATB, GBP1, GDAP2, GFM2, GHDC, GIT1, GKAP1, GLIS2, GLRX, GLYR1, GMPR, GNAI3,
GNG7, GNL1, GOLGA4, GOLGA7, GOLPH3L, GORAB, GOSR1, GPANK1, GPATCH3, GPBP1, GPLD1, GSTM2, GSTM4, GTPBP1, H2AC11, H2BC15, HACD2, HCFC1R1, HDAC6, HDAC7, HENMT1, HERC5, HERPUD1, HESX1, HHLA1,
HIBCH, HIPK1, HIPK3, HLA-B, HLA-C, HMGCR, HRCT1, HRH4, HS3ST4, HS3ST5, HSD17B8, HSF1, HSF2BP, HSFX1, HSPA1L, HYDIN, ICAM2, ICE1, IDI1, IDNK, IER5L, IFI35, IFIT1, IFIT2, IFIT3,
IFITM1, IFT38, IGF2BP2, IKBKB, IL11RA, IL17RC, ILRUN, INPP4B, INPP5A, IQCB1, IQGAP2, IQSEC1, IRX2, ITPK1, ITSN1, JADE3, JAKMIP3, JRK, KAT6A, KBTBD4, KCNAB2, KCNF1, KCTD15, KCTD19, KCTD20,
KDM3B, KDM8, KHDC4, KIAA0319, KIAA1671, KLC4, KLHL13, KLRF1, L3MBTL4, LAMA1, LAMC1, LAMC3, LAMTOR5, LANCL1, LAP3, LASP1, LDHD, LIN7A, LMAN2, LOC102724428, LPAR1, LRIG1, LRIG2, LRRC58, LURAP1,
LY6E, LZTFL1, LZTS1, MAD2L1BP, MADD, MAF1, MAGI1, MAML1, MAN2B1, MAP3K1, MAPK1, MAPK12, MAPK14, MAPK8IP1, MAT2B, MBD4, MBTD1, MCCC2, MECOM, MED13L, MED24, MED8, MEF2D, METTL15, METTL27,
MGAT5B, MGST3, MIB2, MKS1, MLF1, MLLT10, MLLT6, MMP12, MMP17, MMRN2, MOGAT3, MORF4L1, MOV10, MPG, MPZ, MRFAP1L1, MRPL30, MRPL36, MRPL38, MRPL45, MTF2, MTFR1L, MTHFSD, MTMR4, MTTP,
MTX3, MUSK, MVD, MYH9, MYO18A, N4BP3, NAPRT, NBEAL2, NBPF11, NBR1, NDRG3, NDST1, NDUFB9, NEK4, NELFA, NGLY1, NID1, NIPSNAP3A, NISCH, NLN, NLRC3, NMNAT2, NMT1, NPC1L1, NPEPL1,
NPHP4, NPPC, NPRL2, NPY1R, NQO1, NRAS, NRCAM, NSMCE1, NSMCE2, NT5DC2, NUMA1, OAS3, OASL, OLFM1, OPHN1, OPLAH, OR2B6, OR5T2, OSBPL5, OSER1, OSR2, OTUD1, OTX1, OXCT1, PABPC1,
PACS1, PALM, PANK3, PARD3B, PARD6A, PCCA, PCGF2, PCTP, PCYOX1L, PDCD7, PDE6A, PDHX, PDK2, PDPK1, PDPR, PEG10, PEX2, PEX6, PHETA1, PHF7, PHKB, PHTF1, PI4KA, PIGZ, PINK1,
PKD1L1, PKDREJ, PLCD1, PLEKHF1, PLPBP, PLPP6, PM20D1, PMP22, POLR2C, POMK, POMT1, PPARGC1A, PPIE, PPIL3, PPM1E, PPM1H, PPP1R11, PPP1R21, PPP1R9B, PPP2R5A, PPP3CA, PPP4R3B, PPWD1, PRDM11, PREPL,
PRKG1, PRMT6, PRMT7, PRPF6, PSG3, PSMB8, PSMD5, PTH1R, PTPN2, PUM2, QARS1, QKI, QRICH1, RAB33B, RAB40B, RAB5A, RANBP9, RAP1A, RASGEF1A, RASGRF1, RB1CC1, RBL2, RBM22, RBPJ, RBSN,
RCOR3, REEP3, RENBP, RFNG, RGL2, RGPD3, RGS12, RHD, RIGI, RMDN1, RMND1, RMND5A, RNASE3, RND2, RNF14, RNF157, RNF169, RNF185, RNF208, RNF40, RNF5, RNPEP, RRAGB, RSAD2, RSBN1,
RSRP1, RTF2, RTL10, RUNDC3B, RXRA, RXRB, SAMHD1, SARM1, SARS1, SBF2, SBK3, SC5D, SCGB3A2, SCN2B, SDCBP, SDHC, SDR42E1, SEC14L2, SEC31A, SEMA3F, SENP7, SERP1, SERTAD4, SETD2, SETD4,
SETD5, SETD6, SETDB1, SF3B2, SGK3, SH3BP5L, SH3TC1, SHISA5, SIKE1, SIPA1L3, SIRAL2, SIRT5, SKIC2, SLC17A5, SLC22A15, SLC25A1, SLC25A23, SLC25A24, SLC25A42, SLC26A6, SLC38A3, SLC39A7, SLC41A3, SLC44A2, SLC4A11,
SLC60A2, SLC6A4, SLC7A6OS, SLFN12, SLFN12L, SLIT2, SMAD1, SMAP1, SMARCA4, SMARCC1, SMARCC2, SMIM43, SNAP29, SNCG, SNED1, SNX1, SNX8, SORT1, SOX13, SPAG16, SPATC1L, SPIDR, SPMIP8, SPNS1, SRD5A1,
SREBF2, ST13, ST6GALNAC3, STARD4, STK24, STK38, STRIP1, STRN, STX18, STX5, STX6, STXBP3, STXBP6, SULT1A3, SUPT4H1, SUSD3, SVEP1, SVOPL, SYDE2, SYF2, SYNGR2, SYNM, SYT14, TAB1, TACC1,
TACC2, TAF11, TAF8, TAMALIN, TATDN1, TBC1D22A, TBC1D5, TBCK, TBX20, TCF12, TCF25, TDP2, TDRP, TENT2, TENT4B, TENT5C, TERF1, TET2, TFDP2, TFG, TGIF1, THBS4, THRA, TIGD7, TKT,
TLCD4, TLCD4-RWDD3, TLR9, TM4SF1, TM9SF2, TMEM161B, TMEM184C, TMEM216, TMEM223, TMEM40, TMEM82, TNNI3, TOP2B, TOX, TPMT, TPPP, TPRG1L, TPRN, TRAF6, TRAM1, TRAM1L1, TRAPPC9, TREX1, TRIM33, TRIOBP,
TRMT1L, TRMT44, TSPAN14, TTC13, TTC7A, TTLL7, TTR, TUBG2, TXNRD2, UBAC2, UBE2E2, UBE2L6, UBE4B, UBL3, UBN1, UBTD2, UBXN2B, UBXN7, UCN, UQCRC2, USP32, USP33, UVSSA, VAMP2, VANGL1,
VAPA, VAV3, VIRMA, VPS28, VPS35, VPS36, VPS52, VPS8, VWDE, WASHC5, WDR17, WDR48, WDR59, WHRN, WIPF2, WNT2B, WTIP, XAF1, XPNPEP3, XYLB, YES1, YIPF3, YTHDF3, YWHAZ, YY1AP1,
ZBED4, ZBED8, ZBTB18, ZBTB38, ZC3H7B, ZCCHC4, ZCCHC9, ZDBF2, ZDHHC11, ZDHHC11B, ZFC3H1, ZFHX2, ZFP28, ZFP3, ZFP37, ZFP90, ZKSCAN3, ZMYND10, ZNF114, ZNF132, ZNF169, ZNF213, ZNF214, ZNF219, ZNF221,
ZNF250, ZNF251, ZNF281, ZNF300, ZNF318, ZNF345, ZNF354A, ZNF354C, ZNF391, ZNF418, ZNF470, ZNF470-DT, ZNF500, ZNF501, ZNF502, ZNF589, ZNF594, ZNF610, ZNF619, ZNF687, ZNF704, ZNF71, ZNF738, ZNF76, ZNF830,
ZNF879, ZNF880, ZNHIT3, ZNRF1

Down-regulated or lower (1228):
ZFP69B, TMEM185B, JKAMP, CT45A1, CACNA1G, ABCD4, LMO1, AVL9, SLC6A14, HEMK2, ACSL4, ZNF655, AMMECR1, AP1S1, EFNB2, SPRR2G, PPARGC1B, ZNF316, ZNF786, PPM1A, MNMIP1, CUL1, NDUFA5, BHLHE41, KDSR,
CCNE1, ZNF562, RNF34, PI3, PF4, ABCF2, PPP2R3C, PPY, CDS2, MAGEC2, ANKK1, ALOXE3, TMEM168, TSSK1B, SAA4, LAMTOR4, STMP1, ANKRD31, AHR, ONECUT1, VAMP7, URGCP, CGB8, SELENOI, SLC9A7,
ITGB3, HOXA2, MBD1, APAF1, TFR2, HIF1A, TRABD2B, DYRK4, PLAT, PURB, AIMP2, POLR1D, DENND4C, HOXC6, L3HYPDH, ENAH, GCHFR, NLRP12, PLEKHA8, TRAPPC12, SPDYE1, MLH3, LRRC15, PCDHB4, ZNF160,
FZD1, ADAMTS1, MRRF, GOLT1B, FOSL2, INSYN2A, UBE3C, TBL2, MNAT1, MAN1C1, CFB, GIPC2, USP5, PRSS2, RAP2C, ADNP2, SAT2, MXRA7, GATA6, GLIPR1L2, AP5M1, KLHL4, TFRC, ANKZF1, RPL22L1,
ERVMER34-1, KBTBD12, TZMP1, RPL36AL, ATG4A, RAB1A, ABCB8, GPHN, SOCS4, HS3ST3A1, MFSD2A, SLC43A3, GREB1L, ARMCX4, HILPDA, B3GALT5, ELOVL1, PIGX, VPS39, ULBP2, ABCB7, SMAP2, PRRT3, HAS3, ADA2,
ORMDL2, RHOQ, CA9, PGM1, SWI5, TUBA4A, DBNL, FRMPD3, SLC37A2, EGLN3, ZSCAN25, CCDC90B, MUC12, MAN1A1, CALU, NTM, VEGFA, ANKMY2, PPP1R36, PLA2G12A, GAB3, RALB, CROT, ERGIC2, NIM1K,
CCNJ, TMCC2, SMURF1, CIITA, PGAP4, DEFB4A, SPRED1, PRKAR1B, PLAU, LY96, GCLC, ATAD3B, OPN3, LAMA4, RELCH, POMGNT1, TPI1, NUMB, SESN1, TEN1, MRPS35, SEC11A, SURF2, CCDC85B, DOK2,
ZNF3, MEPCE, POT1, RALA, C1QTNF1, RNF138, TNFRSF10C, ZNF800, TCEAL1, SPATA7, CDH11, NKAIN3, KBTBD2, APLP2, TMED10, HADHA, PGK1, MTLN, CHPF2, ATP9B, TAGLN3, TNF, FOXI3, PCDHB3, TAF7L,
NDUFS7, MGST1, RPH3AL, DMRT2, CYREN, PLAUR, GLIPR2, DDX6, PLBD2, PTK2B, MCEMP1, HSD17B4, RPL15, TRRAP, ITGA2, DAAM2, S100A6, GRIN2A, ADGRE2, SPDYE2, PGLS, TXLNA, PIGL, VBP1, IRAK3,
TRAPPC1, C6orf58, PANX1, QPCT, MYORG, FGF11, CARD6, SIRAL1, LHB, TMUB1, TNFRSF1A, MRPL53, HOXC8, LRRC37A3, AKR1B15, CNTN5, ZNF474, GRIA3, PHKA1, MORF4L2, CAV2, BAX, GRID1, DGKE, GRB14,
SPTLC2, FEZF1, CCDC107, RSBN1L, ALPK3, PPFIBP1, SHISAL2A, RAET1L, SAA2-SAA4, MIOS, AREL1, MAP3K9, PHTF2, NUDT4, SCG5, TMEM243, TM4SF19, ZC4H2, POM121, CCNQ, MAPK1IP1L, BCAP29, RAD52, ZNF57, DMRTA1,
FLAD1, SLC35G2, ALKBH5, CNTNAP3, ABCF2-H2BK1, RFTN2, CNTNAP3C, MEIS2, SERPINB3, JUN, VPS18, ANTXR2, CNTNAP2, SRSF8, PIAS2, SFMBT2, STC2, P4HA2, NT5C, SFR1, EDA2R, ZNRF2, RNASE1, PTPDC1, KLHL42,
ZNF837, CPOX, PDGFA, CP, PBX3, PHLDA1, RPS6, C1R, PITPNC1, SNAPC3, MIER2, ABCC9, DTX2, SCPEP1, TUBA4B, NKX3-1, IFT74, FOXL1, AHRR, CLDN12, ATP5F1A, KCNA7, CES1, TNPO3, NONO,
JAKMIP2, SLC12A3, CNPY4, ELAPOR2, IFI27, DMRT1, FECH, GUCY2F, ANGPTL2, S100A7, M6PR, PUS3, GRB10, BMERB1, ENTREP2, SDHAF3, HS3ST3B1, MTG1, AP5S1, BUB1B-PAK6, MEF2A, GRK3, SRPRA, LCN2, TMEM260,
C7orf25, TRIM10, IFNE, FOXA2, SAV1, SPATA18, STK17A, USP42, NDP, PRKRIP1, BET1, DEFB4B, MAGEB17, LDB2, TFCP2L1, TCAF1, HHIPL2, FBXO4, TRIM56, SGMS1, FIBIN, TNFRSF12A, TMPRSS15, SERPINA5, RMP24,
MYCBP, NCBP2, SPINK1, RAMP2, TMEM60, MDH2, EXTL3, GCC1, EPHB4, MICALL2, SCN2A, MUC4, SEC61G, LANCL2, CCDC181, FGG, LAS1L, NIN, TAL1, SLC39A12, TFPI, BCL11A, PDIA3, CWC15, TSC22D4,
CPT1C, GJB5, DDX24, DGKI, BEX5, PDZK1IP1, PTPRE, TP63, PGRMC1, ZFP36L1, PMS2, NETO2, MALL, CNPY2, ZMPSTE24, GOLGA8F, GNB2, TNFRSF11B, ZNF107, UBE2F, CGB5, SNX13, P2RY6, MSN, DIRAS3,
BCL11B, CCDC71L, B4GALT2, ZKSCAN5, IL33R, SERPINA3, ITGB5, ARL11, NXPE2, KLHL9, FMNL3, PRKCA, ZNF277, ZNF260, SYTL2, ALKBH2, CD68, GPC6, BRAF, WIPI2, TBC1D16, HIPK2, TXNL4A, TPST1, BLOC1S2,
CFAP161, SMIM30, RNF41, APOF, BMP1, MMD, PCDHB12, IL36R, MAGED4, C1S, DICER1, MORC4, SUMF2, SP8, IKBKG, IFFO2, MAP4K5, ZNG1E, LY75-CD302, A1BG, POP5, PRB3, CREB5, ZNF394, ASB4,
KCNJ15, ATP5F1D, MRGBP, SBSN, PDLIM4, GNG2, AQP9, OST4, VNN1, DACT1, KIR2DL4, SERPINE1, DIPK1A, CGB7, SELENON, TMEM139, DESI2, CMC4, RBM33, TMED8, VTI1B, MLEC, HLA-DQA1, ANKRD9, EXOC5,
CAPZA2, ACTA2, FAM220A, LBP, TNFSF11, KYNU, ZNHIT1, NPAS3, PDLIM1, MOB3B, PIGO, TOX3, SIPA1L1, GJA3, PKP1, GTPBP10, RASGRP1, WDR44, CSF2, ERV3-1, PTGS2, SETD3, BPIFA1, TNNC1, SLC18A2,
CRCP, PHACTR3, ASL, ABRACL, LRRC61, SAMTOR, SLC6A13, LAYN, C11orf24, FILIP1L, MID1IP1, MMP14, TMBIM4, OVCA2, IFNW1, RLF, MTIF3, EREG, ARF5, BNC1, TIMM8A, NAV3, GRK5, DDB2, UMAD1,
NDUFAF1, MCM9, CHORDC1, SKAP2, TIMM21, TFPI2, DAPK3, PTHLH, IPPK, TMED1, FERRY3, PPP2CB, BAHD1, PCDHGB2, RPL12, ISCA2, SERTM2, PRDM6, HIBADH, CEP41, SEL1L, LTBP3, MTERF1, CSF1R, PNMA1,
PRPS1L1, GSC, RPP25, SIK3, TBXAS1, FIS1, LSM8, RBP1, SPRR2E, TNFSF14, COL27A1, PSMD10, HNF1B, AGMO, SLCO5A1, CYP24A1, THAP5, PPBP, ATP6V1F, INIP, CPAMD8, SSR4, KLHL7, SMIM12, CYP27A1,
NPRL3, PPP4R3A, PPIC, PMPCB, ZBTB25, GSTZ1, GLIPR1, FAM234B, CD63, CCNK, VPS50, RASSF8, RBPMS, SAMD4A, ZDHHC14, SCN1A, DCBLD1, FAM219A, SYNPO2, TAF12, NALF2, PROB1, TLL2, IL13RA2, MKLN1,
ACTR1A, NRDE2, CXCL5, RBMX2, C1orf50, B3GNT4, B4GALT6, LPL, BDKRB2, SPRR2A, FUT8, PRORP, TM6SF2, FZD9, DIAPH2, NXF3, FKBP9, TLCD3A, PLAA, SH2D3A, TCERG1L, LIMK2, ZFAND2A, ZMAT3, FDXACB1,
ZNF789, CCDC171, COA4, PHPT1, TRPV3, KDR, TEX22, ATG16L1, DTX3, IDO1, MAX, ERC1, SLC25A13, ARHGAP44, RAB21, GPRASP2, MMP2, KLC1, GSTT2B, ISM1, HTR3A, MRC2, FKRP, ZNF280C, MDM2,
MRPS26, ZMYM6, LRRC8C, SMPDL3A, HMGA2, POLR1F, DGUOK, MRPS33, PXK, PCOLCE, TRIM4, ATP6V1D, SACK1G, CCNI, PABIR2, PACRG, PLPP4, CYCS, HID1, FAM25G, WFIKKN1, ZFHX4, SCMH1, ACSL5, ADD2,
BTBD10, HBE1, LLPH, TVP23B, DDRGK1, PORCN, MTMR1, MED11, CMPK1, COL9A2, FXN, CYP4F11, SAA2, ACTL6B, SERPINB7, LCK, ZMAT1, GPR85, NKX2-5, TSPAN11, MLANA, GPAT3, RBM20, SMOX, GJB3,
CASK, ARPC3, SPATA6L, SEMA3E, PPP1R12A, EIF2AK1, SSC4D, PLCZ1, RPS6KA6, RASD2, STAT4, MCHR1, DDN, GPX7, MTPN, IRAK2, ANO2, GPR137C, RPL39, FAM3C, ARFRP1, MYOZ3, EMC6, UGP2, FAM20A,
YDJC, PTPRK, PCDHGB5, HOXA7, IER3, TOMM7, RARB, EOGT, CPNE7, ATP11C, STBD1, DEFB103A, SRPK2, DUS4L, MILR1, TCEAL9, MKNK1, SERPINA1, VMA21, LPAR4, PLEKHG3, FREM1, DOK1, KLHDC7A, TCEAL6,
STYX, AEN, JPH3, IGSF9B, NCF1, KRT6A, CSTF2, TRPC5OS, MAN2A1, ANKRD7, PPP4R4, BCL7B, DLC1, MRM2, ZNF282, LZTS2, CORIN, KRIT1, PCDHAC1, RPS4X, LAGE3, NT5C1B-RDH14, PID1, IL1R1, TMEM242,
HKDC1, ARID3C, CFAP20DC, ZBTB1, NUP42, CLPB, ABCA12, PCDHA4, PIP4K2A, BICD1, PCDHB2, OGDH, FBXO27, EVL, HERPUD2, ZFP82, YWHAG, ZNF727, GNA12, NIPAL4, ABCC3, ZNF513, FAM78B, ANKRD37, SACK1F,
ZNF273, LAMB3, TARBP2, RMDN3, COPG2, CASP8, C1orf122, TUSC3, WTAP, ATG2B, ZFYVE27, ORC5, HLA-DRB1, ZNF90, TACR2, MOXD1, TUSC1, GATAD1, NLRP11, FOCAD, TOPORS, TGFA, BBOX1, COX7B, SNRPN,
REPS1, HNRNPC, TYW1, LIMK1, EYA4, TSPAN8, GARS1, COL22A1, CUL4B, MRPL57, ALG13, S100A11, CALD1, TLNRD1, VEGFC, HOXA10, ZNF384, HOXA3, DPY19L1, TNFAIP2, PKIB, CRISPLD2, RNF32, SMAD3, POM121C,
AZGP1, VDR, LONP1, BATF3, ANGEL1, IFFO1, S100A8, HLA-DOA, SLC25A40, NUCB1, SGPP1, CDK13, GUSB, CFTR, SPRR2D, TMEM154, PCDHB8, MMP1, RORA, BORCS8, PAPPA2, MTHFD2L, RXYLT1, S100A2, RCC1L,
FAM120C, XYLT1, PIGH, RRAGA, KIF20B, EEPD1, PNPLA8, LIPT2, PTCHD4, IFI27L2, RRAGD, MT1X, GALNT10, EMG1, IQUB, ORAI2, SACK1A, NECTIN1, BCHE, NAMPT, CHRDL1, MRPS17, WNT5A, MYOM2, NAP1L2,
ALKBH4, ARX, SMPX, PDIA5, RPRML, GPR68, JCAD, KICS2, ZNF595, PRNP, ZNF736, SLC44A4, DENND2B, SSPN, KCNK3, BTG2, TMEM117, CHLSN, MOGAT2, RPL17-C18orf32, ZNF140, SFXN5, TWF1, ELP2, GPR75,
CFAP300, WDR91, ZDHHC4, STOM, FAM221A, RPL36A, RNF183, CHST14, ZNF783, DSE, RBFA, FAM3A, FAM174C, PPM1J, TXNL1, NPC2, SOCS3, PCOLCE2, GLIS3, SLAMF9, ISLR, ACER3, SUSD1, ZDHHC21, PLOD3,
YKT6, DSEL, ARL14, SRI, TIMP3, ZNF92, TES, SPRR2F, BCORL1, KCTD11, KLLN, ZCCHC2, DYM, CHUK, BCL9L, ANKIB1, CREG2, S100A9, POLR2J, MBLAC1, A4GALT, KMT2E, SNAI2, GDF11, FBXL18,
C1GALT1, SHOC1, CNTN1, AFAP1L2, XXYLT1, VOPP1, MEX3B, ESR1, CENPB, PRICKLE2, COA1, SPOCK2, OSTM1, HAUS6, HTATSF1, NCS1, CRYGN, MAP7D1, TACR1, ZDHHC22, TMEM140, CCM2, PLSCR3, RPP14, GPR132,
SHTN1, SYT3, NSUN7, RDH11, BMAL2, PBDC1, SLC26A4, NDST3, KCNN2, CPSF2, MDFIC, OTOGL, SLC34A2, MAP10, FUT4, PROCR, ACTR3B, ZNF746, PREX1, KLF10, POMZP3, CPSF4, IFT22, ADAMTS3, ENTPD5,
CDH19, KLHDC8A, RGPD2, NDUFA1, TRAPPC3, EPHX3, SELENOW, GLI3, DNAJC12, BAIAP2L1, INTS15, C3, XKR8, UBE2D4, SERPINB4, NKRF, RIMKLB, GGA3, GFPT2, GSTK1, DHRS9, CDC42BPB, FBXL4, SLC25A5, AP5Z1,
TMEM248, MTURN, PCSK7, PTGER2, SLC25A12, PODNL1, SHH, ZNF212, SLC35F2, KRT6B, DUSP6, FYRD1, SHANK1, PHF14, ARPC1A, CCDC32, CYP2C8, SLC37A3, NDUFS5, BLVRA, UNC5C, GJB2, COX15, BEX3, STRIP2,
GMFB, UMODL1, PTCD1, LRWD1, MAPKAPK5, GATM, KATNAL2, STX1A, ANKRD53, THSD7A, CNOT4, SEMA4B, PGLYRP4, DHDH, HLA-G, DHRS7, RNF11, NAT8, ADAMTS14, DLST, RBAK-RBAKDN, COXFA4L3, FGA, NAALADL1, ITM2C,
TTC39B, SLC6A3, BZW2, TAX1BP3, CRLF1, DRC11, NCR3LG1, UROS, FUNDC2, MBOAT2, TAGLN2, IMMP2L, TENM4, INSIG2, YLPM1, SLC25A53, PLEK2, ANGPTL4, NCBP3, PTEN, TSPAN13, VLDLR, CDK8, RDH14, DMTF1,
LINC02798, S100A12, ODAPH, HLF, SLC44A5, ARFGAP1, FLNC, SERTAD1, GAD1, FSTL3, TLK1, ZNF614, TCEAL4, OTUB2, ISM2, INHBA, SPDYE16, PPP1R35, HPRT1, SMARCA1, MSX2, DNAJC14, LINGO2, POF1B, CFAP69,
TMEM225B, ARID5A, C10orf143, MCTS1, PLEKHG4B, IL18R1, TOR3A, ALDH1A3, CGB3, SLC38A5, GALC, CGB2, TMEM171, PLAAT1, AGA, KIF7, MRPL33, CHI3L2, FASN, TIPE3, ZNF12, COL17A1, KCNG4, STEAP1, VSIG2,
KITLG, ZBED8L, MPV17L2, NCF2, PHF6, CHPF, ZDHHC17, MYO1B, BAG5, PTPN22, BPGM, CAMK1D, TRMT2B, NIPSNAP2, TTC12, RTL8B, RAB13, STARD3NL, DCAF4, MT1F, TNIP3, OGFOD2, DCBLD2, FGGY, TNFAIP3,
TGFBI, DHRS3, GPR183

Study: GSE239844
